Organism: Rattus norvegicus
Source: Enrichr library DrugMatrix
Set type: genes differentially expressed in rat or human cells and tissues after a compound
Resource: https://ntp.niehs.nih.gov/drugmatrix/

Up-regulated or higher (272):
Abcb10, Abcc1, Abcc4, Abhd8, Abi1, Abtb2, Acsl1, Acta2, Adap2, Add3, Adipor2, Adora3, Agtrap, Ahdc1, Akap4, Akr7a3, Alcam, Alpk3, Anapc2, Anp32a, Anpep, Arhgef12, Asic3, Asxl1, Atp2b1,
Atp6v1c1, Avpr2, Baat, Bach1, Banf1, Bcr, Bmpr1a, Bmpr2, Brd2, Bri3, Camk2g, Camk2n1, Capn15, Casr, Cavin1, Cbx6, Ccdc86, Ccng1, Ccnt2, Cd47, Cdc42, Cdk19, Chd4, Chd7, Chst10,
Cideb, Cisd2, Clcn1, Clic2, Clp1, Cnot7, Copz1, Cpd, Cpne3, Creg1, Csad, Csde1, Ctsl, Cul3, Cxxc5, Cyb5a, Cyp2e1, Dao, Dapk1, Dcn, Ddx24, Ddx6, Desi2, Dgkg, Dnajb9,
Dpp7, Dusp2, Dusp7, Ednrb, Eif3a, Epb41l1, Eps8, Espn, Faap24, Fbxw5, Foxa3, Fst, Galnt2, Gapvd1, Gatad2b, Gclm, Gda, Gga3, Ggh, Ghdc, Gldc, Glod5, Gpatch8, Gpr21, Gsta2,
Gstt3, Hadh, Hal, Hand1, Hectd1, Hip1, Hipk2, Hmga2, Hrg, Igfbp3, Igfbp5, Immt, Inhbe, Ints13, Irf2bpl, Itm2c, Ivns1abp, Jade1, Kcna2, Kdm5b, Klf4, Klf7, Klf9, Pnp, Kmt2e,
Kmt5a, Kti12, Lamp2, Lman1, LOC682217, Lrp6, Macrod1, Maf, Mag, Map3k12, Mau2, Med1, Mef2a, Mgat3, Mgll, Mgst1, Mmp2, Mpp1, Mrfap1, Mrpl18, Mrpl28, Mrpl43, Mrpl45, Mrps5, Mrps7,
Msl2, Mtdh, Mterf4, Mtmr9, Mxd4, Myo9b, Ndufb11, Ndufb8, Nf1, Nfib, Nlgn2, Nptxr, Nr2f2, Nsmaf, Nt5e, Nup214, Odc1, Oxr1, Pabir1, Palm2akap2, Pals1, Papola, Pck1, Pcmtd2, Pdlim5,
Pdpk1, Pecr, Pgap2, Pgap6, Pip4k2a, Pkd2, Plaa, Plau, Pld2, Plpp3, Popdc2, Ppargc1a, Ppm1f, Ppp3ca, Ppp4r3a, Prlr, Psmd4, Ptprj, Pts, Pum1, Pxmp4, Rab8b, Rabl6, Rai14, Rassf5,
Rbm25l1, Rbm8a, Rbms3, Rbsn, Rcor1, Rpp14, Rpp25l, Rrp7a, Rtl8a, Sars1, Sc5d, Scn4a, Secisbp2l, Serpini2, Sert1, Sertad2, Shmt2, Slc17a5, Slc22a12, Slc25a30, Slc27a2, Slc4a1, Slc4a4, Slc6a18, Slc7a9,
Smad5, Sod1, Spon1, Srrm1, Srrm2, Stat3, Stt3b, Dst, Syt17, Tacr1, Tcf4, Tln2, Tmed7, Tmem50a, Tnf, Tnpo3, Tnrc6b, Tns1, Tob2, Top1, Tor1aip1, Tpp1, Trappc5, Trio, Trrap,
Tsc22d4, Tsn, Txnip, Ube2b, Ube2r2, Uso1, Usp2, Utp3, Uty, Vapb, Vdr, Vps51, Wbp1l, Wdfy1, Wdr37, Wipf1, Xylb, Ybx1, Zbtb7a, Zcchc7, Zeb1, Zfp462

Down-regulated or lower (328):
Aadat, Abhd17c, Acadm, Acat1, Acox1, Acss2, Acy1, Adi1, Adss2, Auh, Agrn, Agxt2, Akr1a1, Aldh6a1, Amfr, Ankrd13c, Anxa1, Anxa5, Apcs, Arf4, Arl2bp, Arl8b, Arpc1a, Aspa, Atp1b1,
Atp5f1a, Atp5f1c, Atp5f1d, Atp5mc1, Atp5mc2, Atp5mc3, Atp5mf, Atp5pb, Atp5po, Atp6ap2, Atp6v0e2, Atp6v1f, Bcap31, Bckdhb, Bkgd, Btf3, C18h18orf32, Calb1, Calm2, Calm3, Calml4, Ccni, Cd63, Cd74, Cdh1,
Cdo1, Cela1, Ces1c, Chchd3, Chmp5, Chpt1, Churc1, Ciao2a, Cib1, Cisd1, Clpx, Clta, Cltc, Cltrn, Cmbl, Cmpk1, Cnn3, Coa5, Col4a5, Col6a3, Comt, Cops9, Cotl1, Cox5a, Cox7a2l,
Cox7b, Cryab, Crym, Cryz, Cstb, Cxcl12, Cycs, Dcxr, Decr1, Defb1, Degs1, Dhrs1, Dio1, Dnaja2, Dpp4, Dram2, Dstn, Dusp3, Eci3, Eef1b2, Ehd1, Eif4a1, Eif4g2, Epcam, Esd,
Etfb, Ethe1, Etnk1, Ezr, Fahd2a, Fbln5, Fbp1, Fbxo22, Fh, Fibp, Fmc1, Fth1, Fxyd2, G6pc1, Gabarap, Galnt11, Gamt, Gatad1, Gatm, Gclc, Gdi2, Glb1, Glul, Gnb1, Gpx3,
Grhpr, Grpel1, Gsta3, Gstp1, Hadhb, Hao2, Hbs1l, Hexa, Hibadh, Higd2a, Hmgn1, Hnmt, Hnrnpk, Hnrnpm, Hprt1, Hsbp1, Hsd11b2, Hspa8, Hspe1, Iah1, Itpa, Kank1, Kdelr2, Kgd4, Kiaa1191,
Krt7, Lactb2, Lamtor1, Ldha, Ldhal1, LOC100910973, LOC685548, LOC690109, Lrp2, Lrpap1, Ltap1, Luc7l2, Lypla1, Lyz2, Maf1, Mccc1, Mdh2, Mgp, Micos10, Mif, Mpc1, Mrpl41, Mrpl53, Mrps23, Mrps33,
Mrps35, Msrb1, Mtch2, Mtmr6, Mtx2, Myh9, Ncbp1, Ndfip1, Ndrg1, Ndufa10l1, Ndufa3, Ndufa5, Ndufb5, Ndufb7, Ndufs2, Ndufv2, Nherf1, Ninj1, Nit1, Nit2, Nme2, Nnt, Nrep, Nudt4, Ostf1,
Pacc1, Pah, Park7, Pcbp1, Pdcd6ip, Pfdn5, Pgam1, Pgk1, Pgrmc1, Plac8, Plbd2, Plekhb2, Plpbp, Pole4, Ppfibp1, Ppp1cb, Ppp1cc, Ppp2ca, Ppp2cb, Prdx1, Prdx2, Prph, Psat1, Psma1, Psma5,
Psph, Pttg1ip, Rab11a, Rab29, Rab5if, Rack1, Ran, Rbbp7, Rbis, Rbp1, RGD1561181, RGD1564906, Rheb, Rida, Rnasek, Rnaset2, Rnf130, Rpl10, Rpl23, Rpl29, Rpl32, Rpl39, Rpl6, Rps10, Rps11,
Rps15, Rps17, Rps19, Rps20, Rps3a, Rps6, Rps8, Rpsa, RT1-Da, Rtcb, Samm50, Sar1b, Scoc, Sdcbp, Sdhb, Sdhd, Sec31a, Selenof, Selenop, Serf2, Serp1, Sesn1, Slc22a2, Slc25a3, Slc3a1,
Slco1a1, Smim7, Smpd1, Snrpb, Snw1, Snx2, Snx3, Son, Sostdc1, Sparc, Spp1, Spp2, Sptbn1, Srsf11, Srsf5, Stard7, Stmn1, Sub1, Sult1c2a, Sumo3, Sypl1, Tagln2, Taldo1, Tbca, Tceal8,
Tff3, Tgm2, Tgoln2, Timm10, Tm9sf2, Tmem14c, Tmlhe, Tnip1, Tpcn1, Tpt1, Tsc22d1, Tspan3, Txn1, Uba2, Ubl3, Ugp2, Umod, Upb1, Uqcrc2, Uqcrh, Use1, Vdac2, Vdac3, Vegfa, Vps29,
Wdr1, Wls, Zfand6

Gene list: Bromisovalum-250 mg/kg in Corn Oil-Rat-Kidney-1d
